Gene set: NXPH4
Species: Homo sapiens
Database: Harmonizome dataset LINCS L1000 CMAP CRISPR Knockout Consensus Signatures
Description: neurexophilin 4 (NCBI Entrez Gene Database, 11247)
Link: https://ncbi.nlm.nih.gov/gene/11247
Set type: gene perturbation
Association: gene-gene associations by differential expression of gene A following perturbation of gene B
Measurement: gene expression by L1000 assay

Increased expression (250):
MTUS1, XIC, RGS5, FABP4, MYBPC1, ABLIM1, TNNC1, MGP, FHL1, ASPN, IFI27, RFTN1, GOLGA8A, THBS4, GNAS, MBD1, EMP1, FILIP1L, DST, MFAP5, CD93, GPC3, RET, COL14A1, HSPA1A,
OGN, KLF6, PXDN, ASS1, KLHL41, CCNA2, MAB21L2, ISG20, SRPX, BMP2, TCIM, PKD1P1, CCN2, TTN, NEAT1, CXCL14, CXCL2, CX3CL1, MYL2, C3, AKAP12, EIF2S3, FBLN5, MYOZ2, PDGFRL,
SFRP1, VWF, INSR, TM4SF1, ACTA1, FN1, CSRP3, WDR7, TNFRSF10B, NPIPA1, HSPB8, OXA1L, MYOT, APOLD1, SAMD4A, TPM3, CDV3, ISG15, NOLC1, RUNX1T1, MCM2, MKNK2, TIMP3, CDH5, NFIB,
KLF4, JAM2, ACKR3, LRRFIP1, MFAP4, GRK5, C7, THBD, RBMS1, SMPX, MAB21L1, DNAJB6, PTPRE, HSPH1, MEG3, MX1, PCSK5, DYNLL1, LAMA2, MYH11, SELE, DNMT3A, DKK1, CARD10, TUBB6,
NAV2, PLXNA1, HAND2-AS1, MVP, DMD, FCGBP, MYL1, CDKN1A, OXTR, NPIPB3, MSX1, PELI1, PAPSS2, MAOB, PDLIM5, CLTB, UGT2B28, CD55, IRAK1, ADH1B, LTBP2, LIPG, NEDD9, MEOX2, SERPINB5,
CYB5R2, SOBP, RTN2, IFI6, PALMD, SERPINA5, SLC12A2, IGF1R, CAV1, RASSF2, VIP, SWAP70, OPHN1, KHDRBS3, VPS4B, SRPX2, CYTH1, PODXL, IGF1, STK10, MPDZ, ACTA2, PMAIP1, LAMB3, ARHGDIB,
ZC3HAV1, SPINK1, SFRP4, EEF1A2, ZDHHC6, SHCBP1, TNNI1, CX3CR1, ELK3, IL6, ELF1, HSP90AA1, RRAD, MAFB, ZFHX4, DHRS2, SYNM, TENT5A, PAN2, BAG3, ADGRL2, ASAP1, CKM, TFF1, MMP3,
ATP1A2, CDH2, OLFML2A, SCGB2A2, DNAJA1, MT1E, SMC1A, MYO1B, RBM34, SPARCL1, FBN2, TSC22D2, ABLIM3, DOCK9, TACC2, PABPC3, EHD3, MLXIP, USP36, WBP4, CACNA1D, CTTN, ITSN2, HBEGF, NRCAM,
SASH1, PNN, FHL2, HMOX1, PNISR, SLIT2, PLA2G2A, MIR22HG, FABP7, RUFY2, TNNI2, TAGLN, ATP2A2, STX16, TMCC1, DMTF1, GOLGB1, MEX3C, EGR1, HOMER1, MATN2, GOLGA8H, OLFM1, AOPEP, TNNC2,
TUBB2B, LHFPL6, VEGFD, SPRY4, SLN, CIAPIN1, RELB, PSMA7, ADGRF5, MCL1, CASQ2, ACTN2, SEMA5A, SYNPO2L, IFIT1, IST1, SGCE, DDX21, ABCA8, MYH7, MXRA5, TMEFF1, CAPN6, KLF2, FAM50A

Decreased expression (246):
RPS4Y1, S100A9, EIF1AY, S100A8, IDO1, CXCL9, CHI3L1, CA12, GZMB, LCN2, JCHAIN, GZMA, CPA3, ACSM3, CST7, HBD, TPSAB1, CLC, IL2RB, KDM5D, LTF, TMEM158, FCER1A, CXCL10, AKR7A3,
HS2ST1, PLBD1, FXYD2, AKR7A2, FGFR3, ACP3, CD8A, SNX10, EPHX1, CXCL11, SSBP2, RRS1, SERPINE2, AMD1, SGMS1, PRKAR2B, CD48, S100A12, SLAMF7, NTS, CYP1B1, FCGR2B, SELENBP1, DLEU1, CHKB,
SLC3A1, SLC37A4, ALDH2, HOXB2, SRGN, PCP4, SRC, BASP1, HBB, RNASE1, ABCC4, ITGAE, KAT2B, DEFB1, DEGS1, APOBEC3G, ALOX5, XCL1, LST1, MNDA, ENC1, TMEM106B, SYNGR3, GZMH, HLA-DQA1,
CD2, ID4, TMEM14B, HSD11B1, CD38, CD40, CENPU, EVI2A, KLF1, SPON1, PPP3CB, RNASE6, ITGB3BP, MMP12, MGAM, SSX2IP, DCXR, SERPINI1, CRYM, CDCA4, PPA2, SLC14A1, SLC25A14, CCL5, IFITM1,
CCL4, TEX30, PRF1, EREG, RPA3, PDE9A, VCAM1, POLE2, HDDC2, PRKACB, SLC6A8, LGALS2, EFHC2, CRYL1, RAB13, TGFB1, TARP, BIN2, KYAT3, ALDH3A1, ARG1, NVL, RNASE2, WT1, CEACAM8,
RTN3, PTPN22, ENPP4, TMEM106C, PRG2, MYCL, KLRB1, RXRA, TDO2, HNMT, ACP5, BPI, SSBP3, TIMM9, STAT4, NFE2, IL18RAP, PLPPR1, ANO3, SLC27A2, RNF43, KDELR2, PDZK1IP1, MAP7, CLGN,
LEPR, PDHX, MCOLN1, SLC4A1, GNG7, ALAS2, IL2RG, CACNA1A, DCK, CD300A, FCN1, ELOVL6, FCER1G, BPGM, HCRT, LAPTM4B, EAF2, INSIG1, IL7R, RACGAP1, SH3BGRL, FPR3, IGSF6, GPR65, GMPR,
BTK, EMP3, CCDC85B, CHST2, CLCN3, LSM2, CCL13, SOCS5, GMNN, MYB, AHSP, BCL7B, SLC15A2, STEAP1, TXNDC9, GZMK, CASP10, NKG7, RNF5, UAP1, APIP, FTH1, CALML3, CHN2, GNLY,
SPCS3, CD86, ZBTB18, PDGFC, FBXO3, LBR, MACROH2A2, CDK1, OLFM4, HS3ST1, MRPL12, CAPZA2, TECR, RCAN2, MFF, FGL2, SAMSN1, COPS4, TOX3, SMYD3, PAK1IP1, RAPSN, CD177, RAB20, PRKCB,
FPR1, HMGN4, HDAC2, ANXA4, RNF144A, PRDX4, IFNG, TM7SF2, CSGALNACT1, MDFIC, ORC4, GALNT1, HDC, TFDP2, FAM3C, DDX3Y, RLIG1, NIPSNAP2, GLO1, YME1L1, GPR88
